Tomivosertib_HS-578T
Homo sapiens, Harmonizome dataset Tahoe Therapeutics Tahoe 100M Perturbation Atlas

Tomivosertib perturbation in HS-578T cell line (Tahoe Therapeutics)

Set type: drug perturbation
Association: gene-drug perturbation associations by differential expression of gene following drug perturbation
Measurement: gene expression by RNA-seq

Increased expression (100):
- CXCL8 (C-X-C motif chemokine ligand 8)
- GBE1 (1,4-alpha-glucan branching enzyme 1)
- CDH13 (cadherin 13)
- VEGFA (vascular endothelial growth factor A)
- HSP90AB1 (heat shock protein 90 alpha family class B member 1)
- GOLGB1 (golgin B1)
- NKAIN3 (sodium/potassium transporting ATPase interacting 3)
- VIM (vimentin)
- RPS6 (ribosomal protein S6)
- HSP90AA1 (heat shock protein 90 alpha family class A member 1)
- ENO1 (enolase 1)
- RPS8 (ribosomal protein S8)
- PLOD2 (procollagen-lysine,2-oxoglutarate 5-dioxygenase 2)
- SEC61A1 (SEC61 translocon subunit alpha 1)
- ALCAM (activated leukocyte cell adhesion molecule)
- TIMP3 (TIMP metallopeptidase inhibitor 3)
- ZSWIM6 (zinc finger SWIM-type containing 6)
- INHBA (inhibin subunit beta A)
- IFI6 (interferon alpha inducible protein 6)
- VCAN (versican)
- EGFR (epidermal growth factor receptor)
- IL6 (interleukin 6)
- RPL37A (ribosomal protein L37a)
- HDAC9 (histone deacetylase 9)
- EEF2 (eukaryotic translation elongation factor 2)
- LRRFIP1 (LRR binding FLII interacting protein 1)
- SQSTM1 (sequestosome 1)
- RPS12 (ribosomal protein S12)
- JARID2 (jumonji and AT-rich interaction domain containing 2)
- RACK1 (receptor for activated C kinase 1)
- RBMS3 (RNA binding motif single stranded interacting protein 3)
- HLA-A (major histocompatibility complex, class I, A)
- EXT1 (exostosin glycosyltransferase 1)
- BNIP3L (BCL2 interacting protein 3 like)
- AKAP9 (A-kinase anchoring protein 9)
- VMP1 (vacuole membrane protein 1)
- KCNMA1 (potassium calcium-activated channel subfamily M alpha 1)
- B2M (beta-2-microglobulin)
- ASPH (aspartate beta-hydroxylase)
- BRD2 (bromodomain containing 2)
- TNFAIP3 (TNF alpha induced protein 3)
- PPP1R15A (protein phosphatase 1 regulatory subunit 15A)
- TTC3 (tetratricopeptide repeat domain 3)
- CD44 (CD44 molecule (IN blood group))
- SP100 (SP100 nuclear body protein)
- SPOCK1 (SPARC (osteonectin), cwcv and kazal like domains proteoglycan 1)
- MTDH (metadherin)
- POTEF (POTE ankyrin domain family member F)
- IGFBP7 (insulin like growth factor binding protein 7)
- KTN1 (kinectin 1)
- RABGEF1 (RAB guanine nucleotide exchange factor 1)
- ATXN1 (ataxin 1)
- NALF1 (NALCN channel auxiliary factor 1)
- LIMS1 (LIM zinc finger domain containing 1)
- RPS2 (ribosomal protein S2)
- ZBTB20 (zinc finger and BTB domain containing 20)
- RPS3 (ribosomal protein S3)
- DSTN (destrin, actin depolymerizing factor)
- HIVEP2 (HIVEP zinc finger 2)
- RND3 (Rho family GTPase 3)
- P4HB (prolyl 4-hydroxylase subunit beta)
- CADM1 (cell adhesion molecule 1)
- ATP2B4 (ATPase plasma membrane Ca2+ transporting 4)
- NAV1 (neuron navigator 1)
- FOSB (FosB proto-oncogene, AP-1 transcription factor subunit)
- PRRC2C (proline rich coiled-coil 2C)
- HILPDA (hypoxia inducible lipid droplet associated)
- PDLIM5 (PDZ and LIM domain 5)
- MAGI2 (membrane associated guanylate kinase, WW and PDZ domain containing 2)
- IFI16 (interferon gamma inducible protein 16)
- MBNL1 (muscleblind like splicing regulator 1)
- ATF4 (activating transcription factor 4)
- SAMD9 (sterile alpha motif domain containing 9)
- ST3GAL1 (ST3 beta-galactoside alpha-2,3-sialyltransferase 1)
- NFE2L1 (NFE2 like bZIP transcription factor 1)
- GPBP1 (GC-rich promoter binding protein 1)
- ANXA1 (annexin A1)
- RAB2A (RAB2A, member RAS oncogene family)
- YWHAG (tyrosine 3-monooxygenase/tryptophan 5-monooxygenase activation protein gamma)
- APLP2 (amyloid beta precursor like protein 2)
- MYO10 (myosin X)
- NLRP1 (NLR family pyrin domain containing 1)
- STAT1 (signal transducer and activator of transcription 1)
- RPS17 (ribosomal protein S17)
- SLC4A7 (solute carrier family 4 member 7)
- STC2 (stanniocalcin 2)
- IGFBP3 (insulin like growth factor binding protein 3)
- RPL9 (ribosomal protein L9)
- PARP14 (poly(ADP-ribose) polymerase family member 14)
- SON (SON DNA and RNA binding protein)
- ZFP36L1 (ZFP36 like 1 zinc finger CCCH-type)
- FOXP1 (forkhead box P1)
- BNIP3 (BCL2 interacting protein 3)
- GARS1 (glycyl-tRNA synthetase 1)
- EFNA5 (ephrin A5)
- CUX1 (cut like homeobox 1)
- UBXN4 (UBX domain protein 4)
- EIF4G1 (eukaryotic translation initiation factor 4 gamma 1)
- ENO2 (enolase 2)
- EIF3A (eukaryotic translation initiation factor 3 subunit A)

Decreased expression (100):
FN1, HSPA5, COL1A1, COL6A3, PABPC1, TM4SF1, LOX, ATP13A3, SERPINE1, SPAG9, ICAM1, AHNAK, GAPDH, ANXA2, P4HA2, MYH9, WSB1, NAMPT, POSTN, MT1X, ERO1A, PTMA, USP3, ITGA5, HMGA2,
FLNA, LOXL2, SPARC, RBM39, KDM3A, SMAD3, TRIO, ZFAND3, COPB2, MARCHF6, TFG, COL1A2, CALR, FBN1, PJA2, LOC112694756, COL7A1, RAB1A, TFPI, SOD2, TMSB10, ELL2, PLEC, ITGB1, RAD21,
ZNF292, GNB1, COL6A2, UBR5, COL4A2, TNIP1, RHEB, APP, YWHAZ, KLF7, FSTL1, RASA2, PRRC1, ANTXR2, SLC5A3, RICTOR, TNFRSF10B, CANX, HOOK2, PGK1, RBPJ, CAMTA1, YWHAQ, HIF1A, COL4A1,
WDR45B, NDFIP1, CALM3, AFAP1, NPEPPS, SDC4, HMGB2, OGA, RNF168, ANKRD10, ADAM9, FKBP10, TSC22D2, PXDN, QKI, RIPK2, COL3A1, PPP2R2A, EPS8, SLC25A36, LMAN1, ARHGAP35, RERE, GOLT1B, NFIX
